Lucanthone_A-427
Homo sapiens, Harmonizome dataset Tahoe Therapeutics Tahoe 100M Perturbation Atlas

Lucanthone perturbation in A-427 cell line (Tahoe Therapeutics)

Set type: drug perturbation
Association: gene-drug perturbation associations by differential expression of gene following drug perturbation
Measurement: gene expression by RNA-seq

Increased expression (100):
- PCDH7 (protocadherin 7)
- BIRC3 (baculoviral IAP repeat containing 3)
- DCBLD2 (discoidin, CUB and LCCL domain containing 2)
- PDE4D (phosphodiesterase 4D)
- TENM3 (teneurin transmembrane protein 3)
- HSP90AB1 (heat shock protein 90 alpha family class B member 1)
- DST (dystonin)
- HMGA2 (high mobility group AT-hook 2)
- NPM1 (nucleophosmin 1)
- NLGN1 (neuroligin 1)
- CRIM1 (cysteine rich transmembrane BMP regulator 1)
- CELF2 (CUGBP Elav-like family member 2)
- MARCHF4 (membrane associated ring-CH-type finger 4)
- LMO7 (LIM domain 7)
- UAP1 (UDP-N-acetylglucosamine pyrophosphorylase 1)
- ANXA1 (annexin A1)
- MTAP (methylthioadenosine phosphorylase)
- ITGB1 (integrin subunit beta 1)
- EIF4G1 (eukaryotic translation initiation factor 4 gamma 1)
- SERPINB2 (serpin family B member 2)
- DNAJC5 (DnaJ heat shock protein family (Hsp40) member C5)
- YAP1 (Yes1 associated transcriptional regulator)
- GASK1B (golgi associated kinase 1B)
- HSPA4 (heat shock protein family A (Hsp70) member 4)
- TEAD1 (TEA domain transcription factor 1)
- RPL4 (ribosomal protein L4)
- PDGFC (platelet derived growth factor C)
- OLR1 (oxidized low density lipoprotein receptor 1)
- SEMA3A (semaphorin 3A)
- NEBL (nebulette)
- HNRNPA1 (heterogeneous nuclear ribonucleoprotein A1)
- PPM1G (protein phosphatase, Mg2+/Mn2+ dependent 1G)
- SPTBN1 (spectrin beta, non-erythrocytic 1)
- RIMS2 (regulating synaptic membrane exocytosis 2)
- CCT5 (chaperonin containing TCP1 subunit 5)
- TPM3 (tropomyosin 3)
- HNRNPA2B1 (heterogeneous nuclear ribonucleoprotein A2/B1)
- EXOC6B (exocyst complex component 6B)
- EGLN1 (egl-9 family hypoxia inducible factor 1)
- EIF4A2 (eukaryotic translation initiation factor 4A2)
- SERBP1 (SERPINE1 mRNA binding protein 1)
- CLNS1A (chloride nucleotide-sensitive channel 1A)
- ERRFI1 (ERBB receptor feedback inhibitor 1)
- EEF1G (eukaryotic translation elongation factor 1 gamma)
- AHNAK (AHNAK nucleoprotein)
- IMMP2L (inner mitochondrial membrane peptidase subunit 2)
- RABGAP1L (RAB GTPase activating protein 1 like)
- SEMA3C (semaphorin 3C)
- ARHGEF10 (Rho guanine nucleotide exchange factor 10)
- KPNA4 (karyopherin subunit alpha 4)
- PAPOLA (poly(A) polymerase alpha)
- ITGA2 (integrin subunit alpha 2)
- RASAL2 (RAS protein activator like 2)
- HIVEP2 (HIVEP zinc finger 2)
- EPHA6 (EPH receptor A6)
- TXNRD1 (thioredoxin reductase 1)
- ZNF804A (zinc finger protein 804A)
- PHF3 (PHD finger protein 3)
- MACF1 (microtubule actin crosslinking factor 1)
- ERBB4 (erb-b2 receptor tyrosine kinase 4)
- MMP12 (matrix metallopeptidase 12)
- NEK7 (NIMA related kinase 7)
- EGFR (epidermal growth factor receptor)
- EIF4G2 (eukaryotic translation initiation factor 4 gamma 2)
- MTHFD1L (methylenetetrahydrofolate dehydrogenase (NADP+ dependent) 1 like)
- AXIN2 (axin 2)
- ZSWIM6 (zinc finger SWIM-type containing 6)
- CANX (calnexin)
- OXR1 (oxidation resistance 1)
- SRRM2 (serine/arginine repetitive matrix 2)
- TMEM123 (transmembrane protein 123)
- BCHE (butyrylcholinesterase)
- DPYD (dihydropyrimidine dehydrogenase)
- DYNC1H1 (dynein cytoplasmic 1 heavy chain 1)
- PARP14 (poly(ADP-ribose) polymerase family member 14)
- SUMF1 (sulfatase modifying factor 1)
- SERPINA2 (serpin family A member 2 (gene/pseudogene))
- MGAT4C (MGAT4 family member C)
- G3BP2 (G3BP stress granule assembly factor 2)
- NBEA (neurobeachin)
- LGALS12 (galectin 12)
- ATP11A (ATPase phospholipid transporting 11A)
- ZNF146 (zinc finger protein 146)
- BIRC2 (baculoviral IAP repeat containing 2)
- PPP2R2A (protein phosphatase 2 regulatory subunit Balpha)
- PTPRZ1 (protein tyrosine phosphatase receptor type Z1)
- SAMD4A (sterile alpha motif domain containing 4A)
- SERINC1 (serine incorporator 1)
- NOLC1 (nucleolar and coiled-body phosphoprotein 1)
- PRKDC (protein kinase, DNA-activated, catalytic subunit)
- ANKS1B (ankyrin repeat and sterile alpha motif domain containing 1B)
- AATF (apoptosis antagonizing transcription factor)
- NLN (neurolysin)
- APP (amyloid beta precursor protein)
- MIB1 (MIB E3 ubiquitin protein ligase 1)
- WNK1 (WNK lysine deficient protein kinase 1)
- MPG (N-methylpurine DNA glycosylase)
- MYL6 (myosin light chain 6)
- SET (SET nuclear proto-oncogene)
- RUBCN (rubicon autophagy regulator)

Decreased expression (100):
- GAPDH (glyceraldehyde-3-phosphate dehydrogenase)
- VIM (vimentin)
- SCD (stearoyl-CoA desaturase)
- FTL (ferritin light chain)
- TMSB10 (thymosin beta 10)
- RAB7A (RAB7A, member RAS oncogene family)
- ALDH1A1 (aldehyde dehydrogenase 1 family member A1)
- ATP5F1B (ATP synthase F1 subunit beta)
- NUCKS1 (nuclear casein kinase and cyclin dependent kinase substrate 1)
- RPL35A (ribosomal protein L35a)
- ERO1A (endoplasmic reticulum oxidoreductase 1 alpha)
- KPNB1 (karyopherin subunit beta 1)
- NAP1L1 (nucleosome assembly protein 1 like 1)
- TPT1 (tumor protein, translationally-controlled 1)
- RAB1A (RAB1A, member RAS oncogene family)
- HSPB1 (heat shock protein family B (small) member 1)
- USP34 (ubiquitin specific peptidase 34)
- PFN1 (profilin 1)
- EGR1 (early growth response 1)
- SMC4 (structural maintenance of chromosomes 4)
- NF1 (neurofibromin 1)
- SLC7A11 (solute carrier family 7 member 11)
- JMJD1C (jumonji domain containing 1C)
- NIPBL (NIPBL cohesin loading factor)
- PCBP2 (poly(rC) binding protein 2)
- AP3B1 (adaptor related protein complex 3 subunit beta 1)
- MDM2 (MDM2 proto-oncogene)
- TMEM41B (transmembrane protein 41B)
- PDIA3 (protein disulfide isomerase family A member 3)
- HSP90B1 (heat shock protein 90 beta family member 1)
- WSB1 (WD repeat and SOCS box containing 1)
- ZNF638 (zinc finger protein 638)
- IGF2BP3 (insulin like growth factor 2 mRNA binding protein 3)
- TTC3 (tetratricopeptide repeat domain 3)
- HSPA5 (heat shock protein family A (Hsp70) member 5)
- TOP2A (DNA topoisomerase II alpha)
- AREG (amphiregulin)
- ATXN2 (ataxin 2)
- NR2F1 (nuclear receptor subfamily 2 group F member 1)
- TIPARP (TCDD inducible poly(ADP-ribose) polymerase)
- PAFAH1B1 (platelet activating factor acetylhydrolase 1b regulatory subunit 1)
- MYL12B (myosin light chain 12B)
- RPS6 (ribosomal protein S6)
- P4HA1 (prolyl 4-hydroxylase subunit alpha 1)
- S100A6 (S100 calcium binding protein A6)
- ACTG1 (actin gamma 1)
- ZNF207 (zinc finger protein 207)
- FXR1 (FMR1 autosomal homolog 1)
- DDIT3 (DNA damage inducible transcript 3)
- VAPA (VAMP associated protein A)
- ARL6IP1 (ARL6 interacting reticulophagy regulator 1)
- TUBA1B (tubulin alpha 1b)
- DHX36 (DEAH-box helicase 36)
- VDAC1 (voltage dependent anion channel 1)
- RSF1 (remodeling and spacing factor 1)
- HSPA9 (heat shock protein family A (Hsp70) member 9)
- CSNK1A1 (casein kinase 1 alpha 1)
- ARF4 (ARF GTPase 4)
- GARS1 (glycyl-tRNA synthetase 1)
- SBNO1 (strawberry notch homolog 1)
- VMP1 (vacuole membrane protein 1)
- CNOT2 (CCR4-NOT transcription complex subunit 2)
- SMARCC1 (SWI/SNF related BAF chromatin remodeling complex subunit C1)
- EIF4G3 (eukaryotic translation initiation factor 4 gamma 3)
- WAC (WW domain containing adaptor with coiled-coil)
- GCG (glucagon)
- PTMA (prothymosin alpha)
- CTNND1 (catenin delta 1)
- HMGCS1 (3-hydroxy-3-methylglutaryl-CoA synthase 1)
- ANKHD1 (ankyrin repeat and KH domain containing 1)
- RPLP1 (ribosomal protein lateral stalk subunit P1)
- MAP1B (microtubule associated protein 1B)
- ZFAND3 (zinc finger AN1-type containing 3)
- PABPC1 (poly(A) binding protein cytoplasmic 1)
- AKAP9 (A-kinase anchoring protein 9)
- ZCCHC7 (zinc finger CCHC-type containing 7)
- CDK19 (cyclin dependent kinase 19)
- PDK4 (pyruvate dehydrogenase kinase 4)
- DCAF6 (DDB1 and CUL4 associated factor 6)
- FBXO11 (F-box protein 11)
- SLC38A1 (solute carrier family 38 member 1)
- GNAS (GNAS complex locus)
- TRA2B (transformer 2 beta homolog)
- CDC27 (cell division cycle 27)
- CAMKMT (calmodulin-lysine N-methyltransferase)
- LOC102724023 (glutamine amidotransferase class 1 domain containing 3B)
- MAP1LC3B (microtubule associated protein 1 light chain 3 beta)
- RBM39 (RNA binding motif protein 39)
- R3HDM1 (R3H domain containing 1)
- SYT1 (synaptotagmin 1)
- ENO1 (enolase 1)
- PPP3R1 (protein phosphatase 3 regulatory subunit B, alpha)
- CNRIP1 (cannabinoid receptor interacting protein 1)
- ANKRD12 (ankyrin repeat domain 12)
- ASH1L (ASH1 like histone lysine methyltransferase)
- HMGA1 (high mobility group AT-hook 1)
- ARID1A (AT-rich interaction domain 1A)
- SREBF2 (sterol regulatory element binding transcription factor 2)
- IARS1 (isoleucyl-tRNA synthetase 1)
- SEPTIN7 (septin 7)
